GSE89035 Gcgr+ +-vs-Gcgr- - Mm Liver
Homo sapiens, Enrichr library Diabetes Perturbations GEO 2022

Study: GSE89035
Set type: genes differentially expressed in disease samples or models against controls
Resource: https://appyters.maayanlab.cloud/#/Gene_Expression_T2D_Signatures

Up-regulated or higher (155):
ZG16, PRKG2, OAT, SDS, CLDN6, ZBED6, SERPINA6, WDR38, ESPNL, MYPN, PDCD1, CDKN2A, IL12B, DOK6, SLC41A2, CLEC4E, CATSPER3, BARX2, HDX, ERICH3, ST8SIA2, TLE6, TCF24, HAO2, PPP1R3A,
MSMP, PDE4B, PTAR1, GZMA, CMYA5, SLC25A25, PCDH20, FBXO43, SH2D5, CLEC5A, TNC, GOT1, CXCR1, SLC5A2, ADAM8, CHRM2, CTLA4, C1QL4, NKAIN2, CDH9, NANP, GYPA, TTC22, EFNA2, STXBP5L,
TRIM66, PROK1, IQSEC3, CELSR2, ADAMTSL3, CLDN8, GLS2, TRPM1, TYR, SLC13A2, MFSD2A, CELF3, MUC15, S100A4, TMEM229A, SLAMF7, DGKG, ORM2, SPINK5, VCAN, TMPRSS13, CNTNAP2, GPX6, PHF24, ASB5,
NNMT, KCNMA1, GADD45G, LRRC31, LRRC63, LRRC66, PGAM2, TTLL8, RASL10A, THAP8, PAK3, MYCN, ABHD12B, CHRDL2, CEND1, KLHL14, SYTL5, TRIM15, NOXRED1, LRRC15, TG, NR4A1, TMOD4, EBF3, SCN7A,
TNFRSF9, GZMK, SLC2A4, ALOX5, SARM1, UBAP1L, CAPN11, SCN10A, USP44, AVIL, GABRG3, TRPV1, ZPBP2, KCNIP2, KCND2, MIP, ANKMY1, TAS1R2, PPP1R3G, COLQ, NXNL1, ALAS1, KCNA3, CCL4, ASNS,
BMPR1B, OTX1, PCDHB8, NREP, GAL3ST3, PLCH2, ADAM2, MGARP, OPTC, MMD2, LRIT2, ONECUT1, TMEM266, TMEM163, CDH6, HCRTR2, CCNO, ZSCAN30, SLC34A1, CELF6, TBR1, AR, UPP2, FSD2, CPB1,
NCALD, MNS1, IDI2, SLC3A1, SLC43A1

Down-regulated or lower (151):
ADAMTS16, ADRA1D, AGRP, AMH, ANGPTL1, APOA4, AQP8, AREG, ARRDC5, ASXL3, ATF3, ATP13A5, ATP6V1G3, BEX2, CABP2, CACNA2D2, CACNG1, CACNG3, CACNG4, CAPN12, CC2D2B, CCDC120, CCL19, CDC6, CEACAM18,
CENPM, CES5A, CHAC1, CIB3, CLDN10, CLEC3B, CNGA3, DACT3, DDI2, DEFB1, DLEC1, DPPA3, DUSP14, EGR1, EIF4E1B, EIF4E3, EIF4EBP3, EPHX3, ERICH5, F13A1, FA2H, FNDC8, FOS, FOSB, FRMD5,
FSD1, FUT2, FXYD7, GADD45B, GDF15, GPC5, GPR179, GUCY2C, HORMAD2, HOXA1, HSPB7, IFNK, IL4, IL6, INSL6, KCNMB1, KLF10, KLRC2, LEKR1, LGI1, LGI3, LRRC14B, LRRC39, LRRC73, LY6D,
MAB21L3, MORN3, MSX1, MYO1A, NAALADL1, NAP1L5, NCMAP, NHERF4, NTF3, NXPE4, OBSCN, PCDHGA11, PCDHGA6, PKP1, PLA2G4E, PLS1, PNMA2, POU3F1, PPM1N, PPP1R36, PRR7, PTGR1, RAB15, RAB9B, RGS16,
RHAG, RIMS1, RNASE10, ROGDI, RPL3L, RUFY4, SACK1A, SACK1D, SCN4B, SEMA3G, SERPINA12, SERPINE1, SLC17A4, SLC28A1, SLC47A2, SLC4A10, SLC51B, SMPD3, SYNGR3, TBATA, TEKT2, TEKT4, TEX14, THRSP, TIPE3,
TM4SF20, TMEM117, TMEM139, TMEM171, TMEM52, TMEM52B, TMPRSS4, TNFRSF17, TNNC1, TNNI3, TPPP3, TRAIP, TRAM1L1, TREML1, TRIM10, TRIM6, TRPM5, TTC16, TTC39A, TUBB2B, TVP23A, WEE1, WNT11, XRRA1, YPEL4,
ZC3H12B
